Organism: Homo sapiens
Source: Harmonizome dataset DeepCoverMOA Drug Mechanisms of Action
Set type: drug perturbation
Association: gene-small molecule associations by differential expression of gene following small molecule perturbation
Measurement: protein expression by mass spectrometry

High expression (99):
PMFBP1, TULP4, TXNDC16, KANK3, WDR19, DNAH6, CALU, MYH16, DTD2, FAM185A, KCNAB2, RGPD2, FDFT1, MT1F, LIX1L, PLEKHG2, GJC1, CLGN, DOCK10, VSIR, CFAP58, TM7SF3, EID2, ADGRF1, FARP1,
ZNRF2, ZNF700, CCND3, CD63, GSE1, TESK1, FDXACB1, SPPL3, KCTD12, RUSC2, ZDHHC3, CAPRIN2, MSL3, PRIMPOL, RNF13, AUNIP, TTC7A, IL27RA, FMNL1, CCDC73, TOX2, WHR1, PALM3, TNFAIP1, GNAZ,
TRIM62, THAP11, GPBP1L1, RPL36A, ACD, MYBPC1, SLC45A1, SEC22A, POLE4, DPYSL2, RTN4RL2, GEMIN7, ADAP2, LAMA2, ZNF280B, TMEM185B, SIAH1, BMP1, ZBTB43, SNTB1, MTERF2, SLC35A4, ZNF273, RPS27A, CCDC138,
EPOP, SET, MGAT5, SRF, ALG8, DISP2, POLK, OGFRL1, CEP76, AKNA, ADAT2, TXN2, UTP14C, PIGA, DAPK1, MSX2, SUMO2, CRIP2, TBCK, MYH15, PLEKHH1, CTNND2, EPDR1, ARHGEF6

Low expression (100):
- CPLANE1 (ciliogenesis and planar polarity effector complex subunit 1)
- TTLL4 (tubulin tyrosine ligase like 4)
- MEGF9 (multiple EGF like domains 9)
- PHF1 (PHD finger protein 1)
- ADPRH (ADP-ribosylarginine hydrolase)
- THAP9 (THAP domain containing 9)
- HMBOX1 (homeobox containing 1)
- SLC25A20 (solute carrier family 25 member 20)
- SH3RF2 (SH3 domain containing ring finger 2)
- ABCB4 (ATP binding cassette subfamily B member 4)
- CUBN (cubilin)
- NOCT (nocturnin)
- PRF1 (perforin 1)
- ZFP62 (ZFP62 zinc finger protein)
- YPEL5 (yippee like 5)
- ICOSLG (inducible T cell costimulator ligand)
- MISO1 (mitochondrial inner membrane subdomain organizer 1)
- SLC15A4 (solute carrier family 15 member 4)
- CENPK (centromere protein K)
- SNED1 (sushi, nidogen and EGF like domains 1)
- STARD3 (StAR related lipid transfer domain containing 3)
- PPP1R2B (PPP1R2 family member B)
- TACSTD2 (tumor associated calcium signal transducer 2)
- HIVEP2 (HIVEP zinc finger 2)
- CYP4V2 (cytochrome P450 family 4 subfamily V member 2)
- OTX1 (orthodenticle homeobox 1)
- ZNF227 (zinc finger protein 227)
- BOD1 (biorientation of chromosomes in cell division 1)
- MYH13 (myosin heavy chain 13)
- ZFPM1 (zinc finger protein, FOG family member 1)
- MARCHF6 (membrane associated ring-CH-type finger 6)
- TGFB1I1 (transforming growth factor beta 1 induced transcript 1)
- PRSS12 (serine protease 12)
- F2R (coagulation factor II thrombin receptor)
- ENTR1 (endosome associated trafficking regulator 1)
- GPN3 (GPN-loop GTPase 3)
- PROS1 (protein S)
- CLTA (clathrin light chain A)
- MEST (mesoderm specific transcript)
- KMT2B (lysine methyltransferase 2B)
- ZNF7 (zinc finger protein 7)
- RTL6 (retrotransposon Gag like 6)
- WWOX (WW domain containing oxidoreductase)
- TMEM39B (transmembrane protein 39B)
- GPRC5B (G protein-coupled receptor class C group 5 member B)
- STARD13 (StAR related lipid transfer domain containing 13)
- SMIM26 (small integral membrane protein 26)
- ITGB1 (integrin subunit beta 1)
- TANGO2 (transport and golgi organization 2 homolog)
- ALOXE3 (arachidonate epidermal lipoxygenase 3)
- SLC3A2 (solute carrier family 3 member 2)
- VPS26B (VPS26 retromer complex component B)
- HSPA12B (heat shock protein family A (Hsp70) member 12B)
- YAE1 (YAE1 maturation factor of ABCE1)
- BLOC1S3 (biogenesis of lysosomal organelles complex 1 subunit 3)
- RPP30 (ribonuclease P/MRP subunit p30)
- BSDC1 (BSD domain containing 1)
- TRAPPC10 (trafficking protein particle complex subunit 10)
- C2orf42 (chromosome 2 open reading frame 42)
- VPS28 (VPS28 subunit of ESCRT-I)
- SYVN1 (synoviolin 1)
- BORCS6 (BLOC-1 related complex subunit 6)
- TTC17 (tetratricopeptide repeat domain 17)
- UBQLN1 (ubiquilin 1)
- MON1A (MON1 vesicular trafficking associated A)
- ADGRG6 (adhesion G protein-coupled receptor G6)
- LAMA5 (laminin subunit alpha 5)
- OASL (2'-5'-oligoadenylate synthetase like)
- NR1D2 (nuclear receptor subfamily 1 group D member 2)
- SIRT3 (sirtuin 3)
- NAT9 (N-acetyltransferase 9)
- SLC29A1 (solute carrier family 29 member 1 (Augustine blood group))
- ZNF669 (zinc finger protein 669)
- ZNF511 (zinc finger protein 511)
- FASTKD1 (FASTK mitochondrial RNA regulator 1)
- TPP1 (tripeptidyl peptidase 1)
- CCN3 (cellular communication network factor 3)
- ZNF692 (zinc finger protein 692)
- BCO2 (beta-carotene oxygenase 2)
- TESC (tescalcin)
- BHLHE40 (basic helix-loop-helix family member e40)
- BLOC1S4 (biogenesis of lysosomal organelles complex 1 subunit 4)
- KDELR1 (KDEL endoplasmic reticulum protein retention receptor 1)
- TRMT2B (tRNA methyltransferase 2B)
- PTMA (prothymosin alpha)
- TPM1 (tropomyosin 1)
- ETV5 (ETS variant transcription factor 5)
- GDPGP1 (GDP-D-glucose phosphorylase 1)
- MESD (mesoderm development LRP chaperone)
- NAP1L1 (nucleosome assembly protein 1 like 1)
- ADGRV1 (adhesion G protein-coupled receptor V1)
- NDRG1 (N-myc downstream regulated 1)
- NAAA (N-acylethanolamine acid amidase)
- ZNF808 (zinc finger protein 808)
- SPHK2 (sphingosine kinase 2)
- FKRP (fukutin related protein)
- ELMOD2 (ELMO domain containing 2)
- KLHL23 (kelch like family member 23)
- CMTM4 (CKLF like MARVEL transmembrane domain containing 4)
- CDX2 (caudal type homeobox 2)

Gene set: AC-7954
Link: https://pubchem.ncbi.nlm.nih.gov/compound/9797568
